CSNK1G1
Homo sapiens, Harmonizome dataset LINCS L1000 CMAP CRISPR Knockout Consensus Signatures

casein kinase 1, gamma 1. This gene encodes a member of the casein kinase I gene family. The encoded protein is a serine/threonine kinase that phosphorylates acidic proteins, and participates in pathways for cell growth. [provided by RefSeq, Nov 2011] (NCBI Entrez Gene Database, 53944)

Link: https://ncbi.nlm.nih.gov/gene/53944
Set type: gene perturbation
Association: gene-gene associations by differential expression of gene A following perturbation of gene B
Measurement: gene expression by L1000 assay

Increased expression (249):
S100A10, SERPINB6, F2R, HOPX, PODXL, BAMBI, TFF1, DSP, PLA2G2A, RAMP1, HPGD, CD69, COLEC12, CSRP2, NRCAM, PNMA2, CD59, MYBPC1, MEN1, PEG3, TUBB2B, GNAS, POSTN, F2RL1, ADH5,
SNHG14, TTN, PSIP1, FABP7, TIMP3, RCAN1, PMP2, PLCB1, ZW10, CANT1, SLC5A6, CAMK2N1, PRMT1, ECI2, SLC4A4, IQGAP2, SATB2, CAPNS1, ADH1B, UGT2B17, FCGBP, KCNN2, CST1, BAALC, SCRG1,
PLAT, CEACAM1, PLP1, PSMD10, FABP1, GLO1, ALDH3A2, ACP6, EMX2, IFI27, ACTA1, FXYD3, GPM6A, CNR1, ABCG2, PSMB9, TNNC1, MYOT, ITGA4, PBX1, ERAP2, SRPX, PHLDA2, ABCA8, ACTN2,
REG3A, ARHGEF6, MAP2K6, PIPOX, LGALS1, TRIB2, FZD3, MMP12, TGFBR3, S100B, PDE4DIP, AP1S2, MLPH, KLHL41, DCHS1, H1-2, PTPRZ1, CYP3A4, TSPAN8, FAM3C, CLIC3, HILPDA, MPPED2, SYNE3, DTNA,
ARL6IP5, ENO2, ID3, FGF9, DHRS7, LGR5, AQP4, KLF9, STOM, TMEM47, CLCA1, PDGFRA, PTCH1, OPHN1, ECM1, KRT19, HCLS1, MIA, ANGPT1, ACTG2, GPR88, TOX, BEX1, TCTA, EHBP1,
ACTA2, NUDT11, CLCA4, NPR3, CD14, ADAMTS5, HPGDS, MUC2, NES, PFKL, IFITM3, PGAM1, LRBA, NEDD9, F12, ANXA6, ALDH9A1, EFHD1, PPP2R5C, ODAM, PIP5K1B, GAP43, SORBS1, GUSBP3, LRRC59,
CD34, ODC1, MTCH1, AOC1, PCK1, PPP2R2B, SULT2A1, TSPAN13, SPINK4, NKX2-1, SYNM, GMDS, GSTA4, SAMD4A, DKK1, LZTS1, IRF1, SLC14A1, ETHE1, SLC26A3, AUTS2, EMP1, RHOA, TCAF1, TP53I3,
TBC1D31, PCOLCE2, SLC2A10, NEBL, TMEM168, NIPSNAP1, SPRY1, SI, PSMB8, CYFIP1, RPS4Y1, TMOD1, AHNAK2, DRC9, PRF1, HMG20B, LOC730101, TSEN2, UBE2G2, NOP53, GJA1, FAR2, CKAP4, PRKCA, CSRP3,
FZD5, MEIS1, PLCE1, CHKB, FAM8A1, NPIPB3, MEF2C, CAPZB, ANP32A, BTN3A1, SLC16A1, SERPINA5, ABHD17A, FZD7, SH3BGR, CRYL1, ITM2A, MYL1, CKM, GPR37, DMD, CYB561, MOXD1, VWA8, PITX3,
USP18, ALDH5A1, ATXN1, TUBB2A, NDRG4, MSX1, SRI, PAM, LAMP5, RHOBTB3, PSMD3, ITPKB, NRN1, P4HA1, TCIM, CHMP2A, TNNT1, CHMP2B, HAS2, BCHE, TNNC2, GALNT12, RASGRP1, CYP3A5

Decreased expression (250):
LSM5, TXNDC9, TBC1D9, PDZK1IP1, CFB, AKR1C2, TFPI2, ZBTB18, GNG11, AKR1C1, CSTA, ALOX5, RXYLT1, NIBAN1, VTCN1, MET, BICC1, IL1R1, FGFR1, DEFB1, PIP, CYP4B1, CLDN1, ACSL1, BRD4,
FXYD2, CPB1, GAREM1, CCL20, XPNPEP1, ARHGAP29, TIMP1, CDKN1A, RPS17, TACSTD2, UCP2, FKBP4, FBXO21, CFD, IL7R, DHCR24, SLC31A2, BCAT2, BID, ARNT2, GAB2, DNAJA3, TRIB3, DSE, LPAR6,
PSMD2, SLC38A1, RIN2, PTK2, LY96, FGFR2, NBPF10, SEMA3C, EIF5B, ASNS, PDE8A, PLK2, COL11A1, HCRT, HYOU1, PCNA, SPINK1, PFDN4, TUBA4A, SLC43A3, MT1M, CYP2B6, GAS6, HAT1, KRT23,
LEPROT, SLCO3A1, DEFA4, COXFA4, SHMT2, CCP110, PKP4, TTC39A, PCLO, SLPI, ADIRF, PELO, ALDH2, EEF1E1, INSR, COL16A1, TNS1, TMT1A, BCL2L2, SEC61G, CPE, KRT14, LST1, TNFRSF21, SLC30A1,
NAV2, AQP1, TSPYL5, ACD, FOSB, MMP2, NIT1, MED28, SLC24A3, BTG1, ZNF148, IL6, MPO, PRKCI, S100A12, GOT1, EIF5A, SLC7A8, ZBTB16, COX7B, HYI, MBNL1, SUPV3L1, LRP8, ACKR1,
RAB32, SLC3A1, CCNE2, TGFBI, CD40, KRT5, RAPGEF5, KCNK3, KCNJ16, POMZP3, KRT17, SNAP29, SGK1, MNDA, SIRPA, TNFAIP6, SH3TC1, NMU, TMEM131, SEC63, NFIB, IPO13, RGS5, ARHGEF4, GNA11,
PDE10A, IL6ST, CRISP3, GPNMB, PF4, MTF2, HSPA1A, G0S2, SNX7, ITIH5, RAP1GAP2, ARG2, ATP6V0B, CCL19, RAB20, PDE1A, COPS7A, LCN2, RNF115, MAFB, NNMT, NR2F2, POLD3, CRISPLD2, PELI1,
TBL1X, CISH, SOCS1, CSPP1, ITGBL1, CHD4, H1-0, IPO9, SLC25A46, BGN, REV1, CA2, RRM1, AMOTL2, JAG1, ACVR1, SPRR2B, ATG101, PRPS2, DEGS1, CD55, AGRN, CCNH, BPIFA1, RETN,
PRPF3, TIMM9, TM4SF1, CITED2, AACS, TESK1, NDE1, TNFSF13B, NDNF, MAD2L1, GSTP1, TP63, EFS, MTMR2, RUFY3, GABRE, GARS1, SNX13, USP1, CSGALNACT1, BRD2, LIMCH1, YY1AP1, IRAK3, S100A11,
RARRES2, C2CD5, RAI2, PSMF1, CLDN5, CD93, PPP1R16B, HPN, KRAS, NFU1, MFSD1, CREBBP, BIRC3, BICD2, PLAAT3, STK39, TYMP, ABCC8, LYZ, ORC4, CLN3, ECHDC3, RBBP8, MYG1, PLXNB2
